Clodronic-Acid
Homo sapiens, Enrichr library LINCS L1000 Chem Pert Consensus Sigs

Set type: genes differentially expressed after treatment with a drug or compound
Resource: https://maayanlab.cloud/sigcom-lincs/#/Download

Up-regulated or higher (245):
ABCB4, ABCB6, ACP1, ADAMTS5, ADH1B, ADIPOQ, ADRA2A, AIDA, AKR1C1, AKR1C2, ALG5, ANGPTL2, AP1S1, APOC1, APOD, AREG, ARPC1B, ASCL1, ASPN, AZGP1, BCAS2, BEX3, BHLHE41, BNC2, BTK,
C1R, C1S, C2CD5, C3, C4BPB, C5, CALCB, CAPZA2, CASP10, CBR3, CCL18, CCN2, CD36, CD37, CD55, CDC42SE1, CDK2AP1, CDK5R1, CEMIP, CH25H, CHL1, CHPT1, CLDN8, CLEC2B, CLGN,
COL10A1, COL15A1, COL1A1, COL1A2, COL3A1, COL6A3, COL9A3, CREM, CTSK, CTSZ, CXCL12, CXCL14, CXCL8, CYB5A, DCLK1, DCN, DHRS2, DSG1, DUT, ECM2, ELK3, ELL2, EMP2, ETFB, F12,
FABP4, FABP5, FABP7, FAP, FCGBP, FIS1, FMO5, FPGS, G0S2, GAL, GAS1, GDE1, GNG11, GOLT1B, GPX2, GREM1, GRP, HEBP2, HLA-DQA1, HMGCS2, HOXC6, HPF1, HSBP1, HTR2B, ICA1,
ICAM3, IER3IP1, IFRD2, IL16, IRF4, IRS2, ISG20, ISOC1, ITGAE, KDSR, KIT, KLHDC2, KRT1, KRT10, KRT15, KRT2, KYNU, LAPTM5, LPL, LRIG1, LSM5, LUM, LXN, LY96, LYZ,
MAFB, MAGEA12, MAGEA3, MAGEA6, MALT1, MAP2K6, MAP7, MARCKS, MBD2, MBP, MCOLN1, MEOX2, MGP, MGST2, MMP3, MRPL19, MS4A6A, MXRA5, MXRA8, NAMPT, NELFCD, NID2, NNMT, NREP, NRN1,
NSA2, NUSAP1, ODC1, PBX3, PCMTD2, PCSK1, PDCD10, PDGFRL, PDZRN3, PERP, PEX11A, PITPNC1, PLA2G2A, PLAAT3, PLIN1, PLP2, PLS3, PMP22, POU2AF1, PPARG, PPL, PRDX4, PRKAR2B, PRKX, PTGER3,
PTS, PXDN, PYCARD, RARRES2, RBP4, RET, RGS1, RGS16, RPA3, RWDD1, S100A7, SC5D, SCUBE2, SDC2, SELENOP, SELL, SEMA3C, SERPINB3, SERPINB4, SERPINB5, SERPINF1, SFRP4, SHOX2, SKAP2, SLC19A2,
SLC38A2, SLC39A6, SLC5A6, SNRNP25, SNX7, SORD, SPINK1, SPON2, SRM, SRPX, SSPN, STEAP1, STIMATE, STUB1, STXBP2, TAF9B, TBC1D4, TCEAL9, TCIM, TENM4, TENT5A, TFF1, TGFBI, THAP11, THBS2,
THBS4, TIMP4, TMEM176A, TMEM255A, TMEM45A, TMT1A, TNFRSF11B, TOPBP1, TP53I3, TPGS2, TUBB2A, TXNDC9, UBE2B, UBE2E3, UCP2, VAPB, WDR45, XBP1, ZNF652, ZNF721

Down-regulated or lower (250):
PDLIM5, ANPEP, MN1, SLC4A4, CD9, PPP1R15A, DPF2, NFKBIB, PTGER4, CAMK2N1, PLOD2, VPS28, CADM1, PNMA8A, AOC1, CYP4B1, MID1, SMG7, DEFB1, MKNK1, HEPH, SMAD7, AK4, ABCA2, ITGA5,
PTPRD, SLC3A1, PTPN3, MRPS16, MT1H, RAB5B, ALDH5A1, CTSV, CLIC5, ENDOD1, PPP1R3C, LPAR1, GRB7, IFI6, FAM171A1, PEG10, EREG, SUPV3L1, KCNAB1, BEX1, GBP1, NFKB2, FXYD3, LAMP5, CANT1,
IL32, PCP4, CA12, GSTA1, INAVA, WT1, SCGB2A1, TIMP2, BMP2, NKG7, MEIS1, ZNF586, KCNK3, FGFR1, NFATC3, GNAQ, MYLIP, NAV2, MT2A, PLXNA2, LRRC17, HSPA5, DUSP5, ERLIN1, MT1M,
MT1F, SERPINA1, VEGFA, CAPN2, LZTS3, FTH1, STC2, CCL4, FNDC3B, PTN, IFIT2, OAT, NDRG1, APOBEC3G, TIAM1, IGF2BP3, SOX9, PCNA, ZSWIM8, LGALS2, RNF19B, PEG3, HNRNPH3, MEIS2, EIF1AY,
GPM6A, KRT7, KLK11, FGFR2, PTGER2, DNAJA3, ALDH3B1, KAZN, PTX3, TGM2, FLNA, IFIT3, LTBP3, CRABP1, SCGB1D2, IL6R, B4GALT5, HBB, NACC2, ESF1, IFIT1, ENC1, KDM5D, FNBP1, SERPINB2,
PARP2, CNN3, TLR3, SMAD6, CXCL10, CKB, RNH1, ATXN1, GRIA2, SDC4, KRT23, MT1HL1, PBLD, PLCB1, TES, ELANE, METRN, MT1E, RRBP1, KRT81, GALNT12, HGF, PRKCB, CCL5, NFAT5,
ITGA8, CXCL9, CCR1, TLE4, GNA11, TGFB2, DKK1, PSTPIP2, ATRN, KAT6B, BRD2, KIF5C, EFHD1, FXYD2, CLU, ACSL4, EYA2, STX3, EXT1, FBXO46, APLP2, EHD1, JAG1, RCBTB2, FASTKD5,
YY1AP1, ISG15, SPRY2, KLK6, CDC42EP3, EXOSC4, GATA6, PALM, ZDHHC11, LGALS3, CRIM1, HIC2, SLC22A4, LAP3, SLC24A3, DDX3Y, PLEKHB2, FOLR1, BIRC3, PLPP3, EPHX1, PGAP3, CALB1, CLIP3, KIF5B,
SMARCD3, PDGFC, KANK1, ACTN1, KBTBD11, GABARAPL1, MGAM, MS4A3, PENK, FLRT3, RNF167, BRD4, XCL1, IFI44L, LY6E, KCNJ2, QSOX1, AGRN, CEMIP2, NFASC, SST, GGT1, CHMP4A, IFIT5, MT1X,
CLDN10, IDO1, PCSK5, LMO4, CCND2, RBM47, CEACAM1, RASGRP1, HOMER3, CA2, DKK3, RACGAP1, EMP3, SLC39A4, IGSF3, SLC6A8, PRKCQ, FBXL7, ABCG2, MT1G, MX1, CPSF1, HSPA2, HBD, PRKAG2
